CRCGN016_MCF10A.TP53.M_24H:B05
Homo sapiens, Harmonizome dataset Carcinogenome Chemical Perturbation Carcinogenicity Signatures

DMSO perturbation at 24 h in MCF10A.TP53.M (Carcinogenome)

Set type: small molecule perturbation
Association: gene-small molecule perturbation associations by differential expression of gene following small molecule perturbation
Measurement: gene expression by L1000 assay

Increased expression (5):
MEF2C, RAB31, EVL, PDGFA, TWNK

Decreased expression (11):
- DSG2 (desmoglein 2)
- HSPA8 (heat shock protein family A (Hsp70) member 8)
- TNIP1 (TNFAIP3 interacting protein 1)
- PCNA (proliferating cell nuclear antigen)
- PARP2 (poly(ADP-ribose) polymerase 2)
- HMG20B (high mobility group 20B)
- BAG3 (BAG cochaperone 3)
- NT5DC2 (5'-nucleotidase domain containing 2)
- CDS2 (CDP-diacylglycerol synthase 2)
- RPP38 (ribonuclease P/MRP subunit p38)
- FMNL1 (formin like 1)
